# BRD-K31059261

Organism: Homo sapiens
Source: Harmonizome dataset LINCS L1000 CMAP Chemical Perturbation Consensus Signatures
Set type: small molecule perturbation
Association: gene-small molecule associations by differential expression of gene following small molecule perturbation
Measurement: gene expression by L1000 assay

Increased expression (214):
ZNF395, AGL, GMEB1, LPAR2, STAP2, PLAAT2, SNRPF, ELL, ADAMTSL3, PCBP2, KCNJ15, RPP38, HSPB1, UBA52, MPO, PRTN3, SLC35D1, RPS20, ZNF335, BBOX1, ERBB4, ADAM19, COPE, NUP133, ARHGAP22,
MTUS2, UBE3C, ZNF93, LAMC1, IRAK3, HBS1L, MRC2, SMG5, GNB3, KCNA3, NOL9, DYSF, PMAIP1, CAB39L, PRG2, FRY, AZU1, PRRG4, CYP2J2, BCL11A, LRRK1, DTX4, SEC14L5, RNF115, IL17RA,
STARD13, ZC3HAV1, SRPK3, ZNF430, RPL38, CLC, TZMP1, NDUFS7, P2RX1, IRAG2, TNRC6B, CDR2L, DCUN1D2, YWHAH, LMNB2, OSM, KAT2A, ARMC6, RAC2, MAP7D3, DDX49, DUSP22, TMCC2, RPLP2, MAK16,
KHSRP, SRM, FLT3, CAPN1, CACTIN, GNAS, RASGRP3, SLC2A1, VAV3, UNC5B, MOGAT2, BIN2, TSPOAP1, SLC1A1, UPF1, EFEMP2, CDX1, RNF123, MAL, LHPP, MS4A3, MRPL4, MAP4, SH3PXD2A, MYOG,
IFITM3, RUSC2, JCAD, ATP5F1D, MRTFA, KCNE4, PAIP2B, HSF1, ADRM1, CCKBR, FNDC3B, ZNF85, PLEKHG6, SLC39A4, IGFALS, XKR8, KRT76, CTDP1, TCF20, ITM2C, FAM174C, CDC42SE1, MYB, SLC15A3, PRKCI,
MZB1, ADGRG3, CNTNAP1, TARDBP, PSMB3, TNFAIP6, EIF4EBP1, SATB1, PADI4, NLRP3, PDK2, THOP1, PRCC, ARHGEF16, SPARC, KRR1, YJU2, MGAT3, RNASE3, GREM1, NOC2L, FABP2, CORO2B, TOR1A, RIGI,
POLR2F, ZC3H4, ARHGAP44, BHMT, FAU, SH3GL1, HIF3A, PTPRN2, PTPRT, NCLN, PDCD5, RECQL4, SNX27, DNAJC1, ZNF250, ZNF384, ATP11B, FANCI, FXYD1, CLK3, NPLOC4, WDR74, MTHFD1, AMBRA1, PYGM,
FBXL2, INTS11, KCNJ14, CERS2, PARP6, FAM193B, HIC2, TOR4A, XRCC3, GGA3, CHD1L, POU5F1B, TSC1, CTRL, RHOH, GYPC, ILK, CNN2, ATP13A2, S100A14, SCARF1, PGM1, ACIN1, NDUFA7, TNNT2,
DDOST, STARD5, PLSCR4, LILRA4, DOP1B, CD99, HOXA3, ZNF345, SRRM1, CPA3, RANBP1, ANKRD6, ACP6, TP53BP2

Decreased expression (236):
EFNB3, WIF1, ROBO1, CRTAP, METTL9, P3H4, GNPTAB, ARHGEF5, ROPN1B, PGAP1, ARHGEF3, AKT1, HLA-DMA, GRIK2, HADHA, ASCC3, PRPS1L1, KDM4D, PANK2, LYRM1, MRTFB, HLA-DRB6, TSPYL1, SOX5, CTNS,
HIF1A, FBXO22, ATP6V0A4, SEPHS2, ING2, RAMP2, COQ3, NCALD, NUP43, TWIST1, LACTB2, ARFIP1, GAPDHS, ACSBG2, TMEM106B, HERC2P3, SLC38A6, GCNT3, PDK3, IRS1, AHR, H2AP, SLC35A3, TBL2, INSL4,
PPA2, GNG11, TMEM165, SFT2D2, LAPTM4A, S100A3, STX6, PRPS2, C1QL1, AGFG1, KLHDC2, PMCH, SEC24B, CBX3, PYGO1, ABCG1, LAMA1, ELF5, IRF2, GAD1, PIK3C2A, GOLM1, RAMP3, ADH5, HOMER1,
MARCHF6, CBR1, KLHL7, ABCA5, RAE1, HCCS, DECR1, G3BP2, PARG, TM4SF20, ACAN, ATP6V0E1, SMCP, PRKAR1A, PARN, ARL4A, NEDD4L, LYPD1, CDC73, TSSK2, EPS8, PTPRH, ACSL1, ERVMER34-1, DNAJC12,
BACE2, CNTN1, DAP, ATP6AP2, RTN1, RANBP17, KAZALD1, IL13RA2, CPS1, PDHA2, PPP2R5C, PRM1, SPX, RNASE1, TOM1L1, QKI, BABAM2, GOLPH3, ZNF200, KIF2A, ZMYM1, PPP2R3C, CTSF, PPP2R5A, ZNF764,
AQP6, METAP1, AKAP7, TFAP2A, ATP6V0B, DMBT1, ABCC2, NIPSNAP2, WAPL, MID1, TMA16, PAQR3, SLC30A9, FGF3, VPS41, NAAA, DNALI1, CX3CL1, MMD, THBS3, C1GALT1C1, LALBA, CHST3, VIPAS39, SMS,
LCMT1, CLEC3B, GPRC5B, ASB4, ETNK1, TNFRSF1B, CDH5, PRDM13, C17orf75, RIMS2, COL9A1, CCT6B, ATXN7L1, CCT6A, CD46, PRKACG, KYNU, YTHDF2, TTC9, ACSF2, LDHAL6B, ZPBP, SEZ6L, ANKRD7, SYT17,
GRIA4, TUBB2B, RXYLT1, MIOS, MDK, ICA1, SEC22A, APOH, THSD7A, MLANA, ARHGEF9, AAGAB, PCMT1, CIRBP, CREBL2, GMFB, NPAS2, FDFT1, MYBL1, VPS26A, FZD10, PPIE, MAD2L1, ULK2, SP2,
TMX1, RDH11, PLA1A, PRKAG1, ADGRG2, SLC25A32, GPR137B, FSTL4, YIPF4, ARSJ, HS3ST1, THAP9-AS1, ETF1, COG5, MBIP, EIF4A1, ADCY3, MOCOS, SI, DLX5, ADGRG6, APH1B, HSPA4L, KLRC3, NHS,
NUDT6, CRIPT, SRD5A3, HNRNPDL, STK32B, C4BPB, PLEKHB2, NDFIP1, SOHLH2, ASPHD1, FLVCR2
